Irinotecan (hydrochloride)_CHP-212
Homo sapiens, Harmonizome dataset Tahoe Therapeutics Tahoe 100M Perturbation Atlas

Irinotecan (hydrochloride) perturbation in CHP-212 cell line (Tahoe Therapeutics)

Set type: drug perturbation
Association: gene-drug perturbation associations by differential expression of gene following drug perturbation
Measurement: gene expression by RNA-seq

Increased expression (100):
- FAM13A (family with sequence similarity 13 member A)
- HELZ (helicase with zinc finger)
- LUC7L3 (LUC7 like 3 pre-mRNA splicing factor)
- PRRC2C (proline rich coiled-coil 2C)
- MSI2 (musashi RNA binding protein 2)
- ZMIZ1 (zinc finger MIZ-type containing 1)
- UBR5 (ubiquitin protein ligase E3 component n-recognin 5)
- SRRM2 (serine/arginine repetitive matrix 2)
- RPS6 (ribosomal protein S6)
- PTK2 (protein tyrosine kinase 2)
- SETD5 (SET domain containing 5)
- PKM (pyruvate kinase M1/2)
- WAC (WW domain containing adaptor with coiled-coil)
- MYH9 (myosin heavy chain 9)
- ZNF292 (zinc finger protein 292)
- GULP1 (GULP PTB domain containing engulfment adaptor 1)
- RPL23 (ribosomal protein L23)
- SEPTIN9 (septin 9)
- HSPA8 (heat shock protein family A (Hsp70) member 8)
- PCBP2 (poly(rC) binding protein 2)
- HNRNPU (heterogeneous nuclear ribonucleoprotein U)
- WDR43 (WD repeat domain 43)
- ENAH (ENAH actin regulator)
- PTMA (prothymosin alpha)
- ZFAND3 (zinc finger AN1-type containing 3)
- FNDC3B (fibronectin type III domain containing 3B)
- MEIS2 (Meis homeobox 2)
- CCNY (cyclin Y)
- ARHGEF12 (Rho guanine nucleotide exchange factor 12)
- RNF145 (ring finger protein 145)
- MEF2A (myocyte enhancer factor 2A)
- EIF1 (eukaryotic translation initiation factor 1)
- HNRNPA1 (heterogeneous nuclear ribonucleoprotein A1)
- LPIN1 (lipin 1)
- P4HB (prolyl 4-hydroxylase subunit beta)
- PICALM (phosphatidylinositol binding clathrin assembly protein)
- COL1A1 (collagen type I alpha 1 chain)
- MLLT10 (MLLT10 histone lysine methyltransferase DOT1L cofactor)
- RPS12 (ribosomal protein S12)
- NDRG1 (N-myc downstream regulated 1)
- QKI (QKI, KH domain containing RNA binding)
- RPL37A (ribosomal protein L37a)
- MAP3K1 (mitogen-activated protein kinase kinase kinase 1)
- TLK2 (tousled like kinase 2)
- XPO1 (exportin 1)
- HSP90AA1 (heat shock protein 90 alpha family class A member 1)
- MED13 (mediator complex subunit 13)
- AKT3 (AKT serine/threonine kinase 3)
- MARCHF6 (membrane associated ring-CH-type finger 6)
- ZNF148 (zinc finger protein 148)
- PSME4 (proteasome activator subunit 4)
- SPARC (secreted protein acidic and cysteine rich)
- KCTD3 (potassium channel tetramerization domain containing 3)
- NFE2L1 (NFE2 like bZIP transcription factor 1)
- MYCN (MYCN proto-oncogene, bHLH transcription factor)
- DSCAM (DS cell adhesion molecule)
- BBX (BBX high mobility group box domain containing)
- TNKS (tankyrase)
- RPL19 (ribosomal protein L19)
- DYRK1A (dual specificity tyrosine phosphorylation regulated kinase 1A)
- TLE4 (TLE family member 4, transcriptional corepressor)
- ASH1L (ASH1 like histone lysine methyltransferase)
- VEGFA (vascular endothelial growth factor A)
- CADM1 (cell adhesion molecule 1)
- MED13L (mediator complex subunit 13L)
- SMURF2 (SMAD specific E3 ubiquitin protein ligase 2)
- ANKRD11 (ankyrin repeat domain 11)
- RBFOX2 (RNA binding fox-1 homolog 2)
- NPM1 (nucleophosmin 1)
- SSBP2 (single stranded DNA binding protein 2)
- PTPN13 (protein tyrosine phosphatase non-receptor type 13)
- REV3L (REV3 like, DNA directed polymerase zeta catalytic subunit)
- CASC3 (CASC3 exon junction complex subunit)
- RBPJ (recombination signal binding protein for immunoglobulin kappa J region)
- PGK1 (phosphoglycerate kinase 1)
- TENT5A (terminal nucleotidyltransferase 5A)
- KDM6A (lysine demethylase 6A)
- EIF4B (eukaryotic translation initiation factor 4B)
- SNX13 (sorting nexin 13)
- DHX15 (DEAH-box helicase 15)
- PPM1D (protein phosphatase, Mg2+/Mn2+ dependent 1D)
- KDM2A (lysine demethylase 2A)
- ARID4B (AT-rich interaction domain 4B)
- RPS3 (ribosomal protein S3)
- SCAF11 (SR-related CTD associated factor 11)
- PCNX1 (pecanex 1)
- SBF2 (SET binding factor 2)
- YEATS2 (YEATS domain containing 2)
- EEF1A1 (eukaryotic translation elongation factor 1 alpha 1)
- KDM3A (lysine demethylase 3A)
- HNRNPDL (heterogeneous nuclear ribonucleoprotein D like)
- ATXN1 (ataxin 1)
- BCLAF1 (BCL2 associated transcription factor 1)
- PPP2R5E (protein phosphatase 2 regulatory subunit B'epsilon)
- SSBP3 (single stranded DNA binding protein 3)
- ACSL3 (acyl-CoA synthetase long chain family member 3)
- RPTOR (regulatory associated protein of MTOR complex 1)
- PDGFRB (platelet derived growth factor receptor beta)
- KIRREL1 (kirre like nephrin family adhesion molecule 1)
- FXR1 (FMR1 autosomal homolog 1)

Decreased expression (100):
DDX1, LSAMP, FMN1, LGR5, HSPA5, VCL, NCAM2, NALF1, CD55, GAPDH, COL3A1, SOS1, SYT1, CDH10, GPC5, AKAP12, PTPRD, DNAH14, TAS2R14, IGF2, HSP90B1, TRIB2, COL4A2, ZNF804A, TPST1,
PLAT, PNRC1, IRF2BP2, HIF1A, IFI16, FNDC3A, THBS1, STAT1, EGFR, MAN1A1, NRIP1, RNF213, PHF3, GNAS, ARID5B, NFE2L2, CCDC47, ARHGAP5, NREP, RPLP0, ANGPT1, ITGAV, CANX, AFF3, NRP1,
ZSWIM6, KLF6, PRSS12, LRP1B, NFKB1, EXT1, TNFRSF19, KLHL5, BPTF, IER3, ITGA1, LIMS1, ERRFI1, ARMH4, PLPP1, IFIT3, STC1, FHIT, PDE3A, HAS2, EPAS1, RHOBTB3, HAND2, NFKBIZ, RIGI,
RPS24, DCBLD2, SLC38A2, LMAN1, PARP14, ASL, TFPI, DLC1, PTGS2, ZFC3H1, PTPRE, NCOA7, SYNJ2, CXCL8, CPEB4, CALM2, GLCCI1, VDAC1, HECTD1, NEDD4, NRG1, NT5C2, STK38L, PELO, EGR1
